Cyclophosphamide-1320 uM in DMSO-Rat-Primary rat hepatocytes-0.67d
Rattus norvegicus, Enrichr library DrugMatrix

Set type: genes differentially expressed in rat or human cells and tissues after a compound
Resource: https://ntp.niehs.nih.gov/drugmatrix/

Up-regulated or higher (297):
A2m, Abcf2, Acly, Acy1, Adh1c, Adprs, Adsl, Adss2, Afg3l2, Akr1a1, Akr1b15, Akr7a3, Ammecr1l, Anapc11, Anp32e, Anxa5, Aox1, Ap2m1, Apoa2, Arl2bp, Arl8b, Atg101, Atp6ap2, Atp6v0b, Bag2,
Bag3, Brd7, Brk1, Btf3, Btg2, Bud23, C17h6orf62-ps1, C1qbp, Cavin3, Cc2d1b, Ccdc86, Ccng1, Cct2, Cdipt, Cdk11bl1, Cdkn1a, Cdv3l1, Chchd4, Chordc1, Ciapin1, Cib1, Cipc, Cisd1, Clcc1, Clp1,
Cltc, Cmtr1, Cnppd1, Commd8, Comtd1, Cops4, Cox19, Creg1, Cstb, Cul3, Cyb5a, Cyp1a2, Dcun1d5, Ddit4l, Ddx21, Ddx27, Degs1, Dnajb9, Dohh, Dot1l, Dusp3, Eef1b2, Eef1e1, Eef2, Ei24,
Eif2s1, Eif2s2, Eif3g, Eif4a1, Eif4g2, Eif5, Emc10, Emc3, Enc1, Ephx1, Esd, Fabp1, Fam89b, Fam91a1, Fam98a, Fat1, Fcf1, Fem1b, Fosl1, Fth1, Gabarap, Gadd45a, Gars1, Gc, Gclm,
Glmp, Gpnmb, Gspt1, Gsta3, Gstp1, Guk1, Hadhb, Hbs1l, Higd1a, Hmox1, Hnrnpm, Hprt1, Hspa8, Hspb8, Iars1, Ibsp, Ip6k1, Ipo4, Ipo7, Irak1, Isg20l1, Isyna1, Itpa, Jpt2, Kcna2,
Kdelr1, Kdelr2, Klc1, Kti12, L3mbtl2, Lamtor1, Lcn2, Ldha, Lgals3, Ltap1, Lyar, Lypla2, Manf, Mapk6, Mat2b, Mgat4b, Mgst1, Mif, Mogs, Mrpl16, Mrps18b, Mrps35, Mrps7, Mrto4, Nek9,
Nifk, Nob1, Nomo1, Nop10, Nop58, Npc2, Nqo1, Nsun2, Ntmt1, Nufip1, Nupr1, Odc1, Orm1, Osbp, Oser1, Osgin1, Pabir1, Pacc1, Parp16, Pdcd2, Pdrg1, Pelo, Pgam1, Phb2, Phlda3,
Pip4p2, Pitrm1, Plin3, Plk2, Plpp5, Pmvk, Pole4, Polr3a, Ppp1r3c, Ppp2cb, Prelid1, Prps1, Prr13, Prr14, Psmc2, Psmc4, Psmd11, Psmd2, Psmd5, Ptgr1, Pttg1ip, Puf60, Pum3, Pus1, Rab11fip5,
Rab5if, Rbbp6, Rbm10, Rbm22, Rbpms2, Reep6, Rexo2, RGD1563521, RGD1564906, Rnf114, Rnps1, Rpl21, Rpl23, Rpl29, Rpl32, Rps11, Rps15, Rps19, Rps5, Rps6, Rps8, Rrp1, Rsl1d1, Rsrc2, Rtcb,
Sars1, Scmh1, Scnm1, Secisbp2l, Serp1, Sertad1, Sft2d2, Skap2, Slc19a2, Slc35e3, Slc40a1, Slc48a1, Slu7, Smim14, Snrpb, Snx2, Sox4, Srm, Srxn1, Stbd1, Stmn1, Taldo1, Tbce, Tceal9, Tcp1,
Tecpr1, Terf2ip, Tfam, Tfrc, Tgoln2, Timm10, Timm13, Tmed9, Tmem147, Tmem167b, Tollip, Tp53, Trappc13, Trex1, Trim27, Trim28, Trim35, Trnt1, Tsen15, Tsku, Ttc1, Tubb4b, Uba2, Uba3, Ugdh,
Urm1, Usp14, Usp33, Utp4, Vdac2, Vdac3, Vps11, Vps72, Wbp2, Wdr12, Wdr77, Xpo1, Yae1, Ybx3, Ythdf1, Ywhah, Zc3h15-ps3, Zdhhc16, Zfp219, Zfp330, Zfp688, Zwint

Down-regulated or lower (303):
Proc Manba Iftap Slc4a4 Itih3 Atp5mc3 Pten F5 RGD1565889 Tes C4bpa Cdh1 Gstm1 F10 Hp Azgp1 Cyp3a18 Flna Nek6 Srsf5 Arl6ip5 Sorbs2 Cyp26b1 Mst1 Enpp1
Apoa1 Ctnnbl1 Uso1 Hsd17b6 Tacr1 Gsta2 Cpq Pigr Hmgn3 Rpp14 Fabp7 Dek Selenow Vps29 Eef1g Tram1 Rack1 Tmt1a Timm8a1 LOC100910973 Sh3bgr Gldc Pdlim1 Bri3 Mtpn
Il1rap Suclg1 Babam2 Cyp2e1 Mgat1 Rpl6 Ehd1 Irf1 Mrpl28 Cxxc5 Pdlim5 Selenop C4bpb Ca3 Nsdhl Slc2a2 Pnp St3gal6 Fndc3b UGT1A6 Rras LOC685548 Asgr1 Slc3a2 Mpnd
Sec22b Apcs Psmb2 Stx4 Ube2e2 Ythdf3 Pacsin3 C1s Cxcl1 Lamp1 Myo9b Uqcrc2 Ttn G0s2 Mrpl42 Myh9 Selenof Gda Dennd5a Serpina3c Vmp1 Rps10 Hnrnpa1 Hadh Raly
Stat3 Mthfd1l Myadm Sorbs1 Depp1 Id3 Mal2 Rpl10a Nedd8 Serpina3m C3 Stard7 Tagln Nfib Urah Klf6 C13h1orf115 Canx Tagln2 Mtarc2 Rnf7 Rnase4 Rpsa Serpina3n Nek7
Hcfc1r1 Nrep Cdo1 Perp Hmgn1 Ube2l6 Pcbp1 Apoa5 Wfdc2 Comt Ppfibp1 Tmbim6 Tsn Swi5 Cyp2c6 Cp Cyp2c22 Rnh1 Hao2 Hspa5 Pts Pnrc1 Etf1 Tjp2 Palm2akap2
Sod2 Ppp3ca Cpn1 Enpp3 Pfdn1 Timm23 Havcr1 Apoe Stag1 Znrf1 Vapb Alcam Nedd4 Sub1 Tardbp Psmb7 Col18a1 Sult1e1 Dab2ip Lhpp Cxcl11 Wdr1 Tpt1 Erlin1 Snw1
Pawr Tgm2 Rpl12 Shmt2 Atp5mc2 Alad C9 Adtrp Rab11a Abi1 Zeb1 Ctsc Arf5 Adm Ces1c Plg Apoc1 Nlgn2 Ccl2 Sparc Cdc50a Xpo7 Cr1l Pkig Dram2
Agrn Acadl Itm2c Lurap1l Fgb S100a16 Mgmt Selenbp1 Cfl1 Decr1 Dstn Ebpl Tmem205 Nfe2l2 Gnb1 Cd74 Reln Thada Cd63 Zfp36l1 Dars1 Acta2 Cd14 Usp5 Rbis
Tmem256 Psma2 Usp3 Atp1b1 Rnls Gbe1 Arf4 Fads3 Psmd6 Insig2 Atosb Tmed10 Mpc1 Papolb Sec11a Serpina10 Cpb2 Cd1d1 Sod1 Lmbrd1 Stap2 Khk Gdi2 RGD1561181 Dio3
Rbp1 Tm4sf4 Ndfip1 Nt5e Ldhal1 Pdia3 LOC120101643 Rhoc Nipsnap3a Mrpl27 Vps9d1 Ubl3 Dnpep Mrpl18 Sptbn1 Cd302 Tmem176a Lsr Crot Ilk LOC120102456 Pkp2 Bzw1 Cdc42 Spp2
Sc5d Glod5 Cebpd Pdia5 Snrpel1 Rhoa Pgap6 Tbca Cdh17 Bax Kat2b Psma6 Psmb10 Adora3 Npm1 Cfi Popdc2 Bmp1 Ube2r2 Atp5pb Rarres2 Nedd4l Pgk1 Pon1 Cideb
Col4a1 P4hb Tpm4
